Organism: Homo sapiens
Source: Enrichr library FANTOM6 lncRNA KD DEGs
Set type: genes differentially expressed after knockdown, knockout, mutation or overexpression of the named gene
Resource: https://fantom.gsc.riken.jp/6/

Up-regulated or higher (662):
ABCA1, ABCA2, ABHD4, ABTB1, ABTB2, ACAD11, ACBD4, ACE, ACER2, ACKR3, ACOX1, ACOX2, ACP3, ACP5, ACSS2, ACVRL1, ADA, ADAMTS1, ADAMTS10, ADAMTS19, ADAMTS5, ADCY4, AEBP1, AGL, AGRN,
AKAP8L, ALDH1A1, ALDH2, ALDH3B1, ALDOC, ALS2CL, AMMECR1L, ANGPTL2, ANKH, ANKRD53, ANXA4, AP5Z1, APBB3, APOD, ARAP1, ARHGAP8, ARHGEF3, ARHGEF5, ARID3A, ARID5B, ARMC9, ARSG, ASAH1, ASMTL, ASS1,
ATG2A, ATOH8, ATOSA, ATOSB, ATP2A3, ATP2B1, ATP6AP1, ATP6AP2, ATP6V0A1, ATP6V0E1, ATP6V1A, ATP6V1B2, ATP6V1C1, AZIN2, B4GALT7, BASP1, BAX, BAZ2A, BBC3, BBS12, BCAM, BCAR1, BCL2L1, BEST1, BGN,
BIN1, BLCAP, BMP2, BORCS6, BRD3OS, BRIX1, BTG2, C1orf115, C1QTNF1, C1R, CACFD1, CASP4, CBARP, CBS, CCDC9B, CCNG1, CCPG1, CD248, CD276, CD36, CD44, CD81, CDC42EP2, CDIP1, CDK20,
CDKN1A, CEBPD, CERCAM, CERS4, CERT1, CFAP263, CHAC1, CHKA, CHPF, CHPF2, CLCN4, CLCN7, CLEC2B, CMBL, COL1A2, COL4A1, COMTD1, CORIN, CORO1B, COX7A1, CPNE7, CREG1, CROCC, CRTAP, CSGALNACT2,
CTBS, CTNS, CTSA, CTSB, CTSD, CTSF, CTSK, CTSO, CUL4B, CXorf38, CYBA, CYFIP2, CYGB, DDIT3, DDIT4, DDR1, DEAF1, DENND6B, DGCR6, DGKI, DHRS3, DHRS7, DLL4, DMKN, DNAH7,
DNAI3, DNAJB9, DNAJC16, DNASE2, DOCK6, DPP7, DRAM1, DSEL, DTX4, DUSP3, DUSP6, DYRK1B, DYRK3, ECH1, EDA2R, EDEM1, EEIG1, EFNB1, EIF4EBP3, ELL, ELL2, ENPP4, EPAS1, EPB41L1, EPHX1,
EPS8L2, ETNK1, F10, FADS1, FADS3, FAM110B, FAM162A, FAM171B, FAM174A, FAM20A, FAM3A, FAM43A, FBLN2, FBN2, FBXL8, FBXO10, FBXO32, FBXO44, FBXO6, FDXR, FIBIN, FKBP10, FLRT3, FLYWCH1, FN1,
FN3K, FNBP1L, FOXO1, FRMD8, FSBP, FST, FTH1, FTL, G6PD, GAA, GALNT5, GAREM2, GARS1, GASK1B, GDF15, GFUS, GGT1, GGT5, GK, GLDN, GLMP, GLRX, GM2A, GMIP, GNPDA1,
GNPTAB, GOLGB1, GPC1, GPNMB, GPR137B, GPR157, GPRC5A, GPX1, GREM2, GRINA, GRN, GSAP, GSN, GSR, GSTM2, HDAC10, HDAC11, HEPH, HEXA, HIP1R, HMGCR, HMGXB3, HMOX1, HSBP1L1, HSD17B14,
HSD17B2, HSF4, HTR2B, HVCN1, ICAM1, IDS, IDUA, IFI30, IGDCC4, IGF2R, IGFBP3, IGFBP4, IGFBP6, IL6R, INKA2, INSIG1, INSYN2A, IP6K3, IQCN, ISCU, ISYNA1, ITGA2, ITM2B, JAG1, JMY,
KANTR, KAZN, KCNJ2, KCNK6, KDM5B, KDM7A, KDSR, KIF26B, KIFC2, KLHL24, KLHL36, KRT34, KRTAP1-5, LACTB, LAMA4, LDB1, LDOC1, LGALS3BP, LGALS8, LGALSL, LIF, LINC-PINT, LINC01273, LINC01291, LIPT1,
LMBR1L, LMBRD1, LPAR3, LPCAT1, LRP10, LRRC56, LRRC75B, LTBP3, LTBR, LURAP1L, LY6E, LYPLA2, LYST, LZTS3, MAFB, MAFF, MAGED1, MAGED4, MAGEE1, MAP1LC3A, MAP3K12, MAPK11, MAPRE3, MARCHF8, MAST3,
MCOLN3, MDM2, MED12, MEF2D, MEG3, MFSD1, MGARP, MICA, MICOS10-NBL1, MICU3, MIR3189, MISO1, MKNK2, MLPH, MMP1, MMP14, MMP15, MMP2, MMP3, MNT, MOSPD1, MRS2, MSMO1, MT1F, MT1L,
MTHFR, MTUS1, MXD1, MXRA8, NADSYN1, NAMPT, NAPRT, NCKAP5, NCKAP5L, NDN, NEU1, NFKBIZ, NINJ1, NIPSNAP1, NME3, NMRK1, NORAD, NOTCH3, NPC1, NQO1, NR0B1, NR1H3, NR2F1, NR4A3, NUDT14,
NUPR1, NYNRIN, OAF, OAT, OGFRL1, OPLAH, ORAI3, OSMR, OTUD1, P3H1, P3H4, P4HA1, P4HA2, P4HTM, PAMR1, PAPPA, PARD6G, PBXIP1, PCDHGA4, PDCD4, PDE5A, PDGFA, PDP2, PDPN, PDXDC1,
PFKM, PGPEP1, PHKA1, PHLDA1, PHLDA3, PHLDB3, PIDD1, PIGS, PIK3IP1, PIP4K2C, PITX1, PLAT, PLBD2, PLCD3, PLD2, PLD3, PLD6, PLEKHF1, PLEKHG5, PLEKHM1, PLEKHN1, PLK3, PLTP, PLXNB2, PLXNB3,
PNRC1, PODN, PODNL1, POLD4, POR, PPP1R15A, PPP1R3C, PRDX5, PRICKLE3, PRKX, PRR5, PRR5-ARHGAP8, PRRG1, PSAP, PTCHD4, PTGER1, PTGES, PTGFRN, PTGS2, PTK7, PTP4A3, PTPRE, PTPRU, PWWP2B, PYCARD,
QPRT, RAB27B, RAB3IL1, RAB43, RALGDS, RARRES2, RASL11A, RASSF4, RAVER2, RDH10, REEP2, RENBP, RFNG, RGS10, RHBDF2, RHOD, RIN2, RIOK3, RIPOR3, RNASEK, RNASEK-C17orf49, RNASET2, RND3, RNF103, RNF152,
RNU1-18P, RPS9, RRAGD, RRM2B, RSPO3, RTN2, RWDD2A, SACK1H, SAT1, SAT2, SCARB1, SCD, SCG5, SCYL1, SELENBP1, SELENOM, SELENOP, SEMA3B, SEMA3F, SEMA4G, SEMA6A, SEMA6D, SERPINB10, SERPINB2, SERPINB7,
SERPINE2, SERPINF1, SERPING1, SESN1, SESN2, SEZ6L2, SFRP2, SGSH, SHC2, SHISA4, SIDT2, SIK1, SLC12A4, SLC12A7, SLC14A1, SLC16A3, SLC16A4, SLC16A6, SLC17A5, SLC18B1, SLC1A1, SLC22A17, SLC22A5, SLC23A2, SLC25A4,
SLC26A11, SLC27A1, SLC29A3, SLC31A2, SLC38A7, SLC3A2, SLC40A1, SLC49A3, SLC4A3, SLC67A1, SLC6A15, SLC7A11, SLC7A5, SLFN5, SMIM10L2B, SMIM3, SMPDL3A, SNHG8, SPARC, SPART, SPATA18, SPATA20, SPATA2L, SPG21, SPIRE2,
SPON2, SPR, SQOR, SRD5A3, SSH3, ST6GALNAC4, STAT2, STAT5A, STC1, STOM, STT3A-AS1, STX3, SULF1, SULF2, SUPT5H, SUSD2, SYNGAP1, SYNGR2, SYNPO, SYT14, TAMALIN, TANC1, TBKBP1, TCEA3, TCF21,
TCN2, TCP11L2, TFPI2, TGFB1, TGFBI, TGM2, THAP8, THBS3, THSD1, TIGAR, TIGD7, TIMP1, TIPARP, TKFC, TLR4, TM6SF2, TM7SF2, TMEM106B, TMEM134, TMEM150A, TMEM192, TMEM200A, TMEM204, TMEM25, TMEM59,
TNFAIP2, TNFRSF10B, TNFRSF10C, TNFRSF14, TNFRSF6B, TNS2, TOB1, TOM1, TP53INP1, TPCN1, TPP1, TPRA1, TRAPPC2L, TRIB3, TRIM22, TRPA1, TRPV4, TSKU, TSPYL2, TSSK3, TXN, TXNRD1, TYMP, UAP1L1, ULK3,
UNC5B, UNC93B1, VAT1, VEGFC, VMAC, VPS9D1, VSIR, VWCE, WASHC2A, WASHC2C, WBP2, WDR26, WDR81, WHAMM, WIPI1, WIPI2, WNK4, XG, XPC, XYLT2, YBX3, YIPF3, YPEL2, YPEL3, ZDBF2,
ZFAND5, ZFPM1, ZFYVE1, ZMAT3, ZMIZ1, ZNF296, ZNF454, ZNF469, ZNF783, ZNF844, ZSCAN18, ZSWIM8

Down-regulated or lower (1032):
ACACB, ACAT2, ACBD7, ACD, ACOT7, ACTG2, ACTL6A, ACYP1, ADAM19, ADAMTS6, ADK, AFG3L1P, AGFG1, AGFG2, AHI1, ALCAM, ALG10, ALG8, ALPK1, AMPH, ANAPC7, ANGPT1, ANKRD27, ANLN, ANP32E,
APCDD1L-DT, APOBEC3B, APOLD1, APOO, ARHGAP11A, ARHGAP26, ARHGEF39, ARID5A, ARL13B, ARL17A, ARL4A, ARL6IP1, ARL6IP6, ARMH3, ARNT2, ARPIN, ARPIN-AP3S2, ARPP19, ASB16-AS1, ASF1B, ASPM, ATAD2, ATAD5, ATF6B, ATL2,
ATP2A1-AS1, ATP8B1-AS1, ATPSCKMT, ATRIP-TREX1, AUNIP, AURKA, AURKB, AXIN2, B4GALNT1, BARD1, BCL2L12, BIRC5, BLM, BMAL2, BMP2K, BMPER, BNC2-AS1, BOLA1, BORA, BRCA1, BRCA2, BRIP1, BRME1, BTAF1, BUB1,
BUB1B, BUB3, C10orf88B, C16orf95, C16orf95-DT, C17orf114, C18orf54, C19orf48P, C1QTNF2, C21orf58, C4orf46, C4orf51, C5, C5orf34, C9orf40, CABLES2, CACNA2D1, CACYBP, CAMK4, CASP2, CASP8AP2, CBR3, CBR3-AS1, CBX1, CBX2,
CBX5, CCBE1, CCDC134, CCDC138, CCDC15, CCDC150, CCDC152, CCDC18, CCDC34, CCDC77, CCDC80, CCDC85C, CCHCR1, CCNA2, CCNB1, CCNB2, CCNE2, CCNF, CCNH, CCP110, CD274, CDC20, CDC25A, CDC25C, CDC45,
CDC6, CDC7, CDCA2, CDCA3, CDCA4, CDCA5, CDCA7, CDCA8, CDH2, CDH4, CDK1, CDK15, CDK2, CDKAL1, CDKL1, CDKN2A, CDKN2B-AS1, CDKN2C, CDKN2D, CDKN3, CDT1, CELF2, CENPE, CENPF, CENPH,
CENPI, CENPK, CENPL, CENPM, CENPN, CENPO, CENPP, CENPQ, CENPS, CENPS-CORT, CENPU, CENPW, CEP128, CEP152, CEP192, CEP295, CEP44, CEP55, CEP57, CEP57L1, CEP72, CEP78, CEP85, CEP97, CERS6,
CFAP20DC, CFDP1, CGAS, CHAC2, CHAF1A, CHAF1B, CHEK1, CHRNA5, CHROMR, CHTF18, CIP2A, CISD2, CIT, CKAP2, CKAP2L, CKLF, CKLF-CMTM1, CKS1B, CKS2, CLK3, CLMP, CLSPN, CLTCL1, CMAHP, CMC2,
CMKLR2, CNIH2, CNN1, CNOT10, CNTLN, CNTRL, COMMD10, COX10-DT, COX17, CPAP, CRELD2, CRPPA, CSE1L, CSPP1, CSTF2, CSTF3, CTDSPL2, CTPS1, CWF19L1, CWF19L2, CXCL5, CYB5R5, CYCS, DBF4, DBF4B,
DCAF15, DCK, DCLK2, DCLRE1A, DCLRE1B, DCLRE1C, DCTPP1, DDIAS, DDR2, DDX11, DDX11-AS1, DDX39B, DDX60L, DEK, DENND2A, DEPDC1, DEPDC1B, DHFR, DHODH, DIAPH3, DICER1, DLEU2, DLGAP5, DMC1, DNA2,
DNAJC17, DNAJC9, DNAJC9-AS1, DNMT1, DNMT3B, DOCK1, DOCK2, DOCK5, DONSON, DPF1, DPM3, DPP9, DROSHA, DSCC1, DSN1, DTL, DTYMK, DUT, DYNC2I2, E2F1, E2F2, E2F8, EBF1, EBNA1BP2, ECT2,
EFCAB11, EFR3A, EIPR1, ELOVL2, ELP4, EMC9, EME1, EMP2, EPHB1, EPHB2, EPS15L1, EPS8, EPS8L1, ERCC6L, ERCC6L2-AS1, ERFE, ERI1, ERLIN1, ESCO2, ESPL1, EXO1, EXOC6B, EXOSC2, EXOSC3, EXOSC8,
EXOSC9, EZH2, EZR, FAAP24, FAM110A, FAM111A, FAM111B, FAM161A, FAM168A, FANCA, FANCB, FANCD2, FANCG, FANCI, FANCL, FANCM, FARSB, FAT4, FBF1, FBXL4, FBXO11, FBXO25, FBXO43, FBXO48, FBXO5,
FCRLA, FCRLB, FEN1, FGF1, FGF13, FHOD3, FIG4, FIGNL1, FIRRM, FKBP5, FLJ12825, FMC1, FMNL2, FN3KRP, FOXM1, FRMD5, FTO, G2E3, GAP43, GAS2L3, GASK1A, GEMIN2, GEN1, GIHCG, GINS1,
GINS2, GINS3, GINS4, GLI1, GLIPR1, GLYATL2, GMNN, GNAS-AS1, GPATCH11, GPR137C, GPR161, GPR19, GPRIN1, GPSM2, GSTCD, GTF2A1, GTSE1, GUCY1B1, GULP1, H1-0, H1-1, H1-10, H1-2, H1-3, H1-4,
H1-5, H2AC11, H2AC13, H2AC20, H2AC21, H2AC25, H2AC6, H2AC7, H2AZ1, H2AZ2, H2BC11, H2BC12, H2BC12L, H2BC13, H2BC15, H2BC18, H2BC21, H2BC26, H2BC4, H2BC5, H2BP1, H3C12, H3C15, H3C4, H4C11,
H4C16, H4C3, H4C8, HACD2, HACD3, HASPIN, HAT1, HAUS1, HAUS3, HAUS4, HAUS5, HAUS6, HAUS8, HCG27, HCST, HECW2, HELLS, HIRIP3, HIVEP3, HJURP, HMGB1, HMGB1P5, HMGB2, HMGB3, HMGB3P6,
HMGN2, HMMR, HMSD, HNRNPA3, HOXC-AS3, HROB, HS3ST3A1, HSPA12A, HUNK, HYCC2, HYLS1, ICMT, IGFLR1, IL4I1, ILF3-DT, IMMP1L, IMMP2L, INCENP, INTS7, INTS9, IQCC, IQGAP3, ITGB1-DT, ITGB3BP, JADE1,
JAKMIP2, JAM2, JPH2, KATNA1, KCNMA1, KIF11, KIF13B, KIF14, KIF15, KIF18A, KIF18B, KIF20A, KIF20B, KIF22, KIF23, KIF24, KIF2C, KIF4A, KIF4B, KIFC1, KLHDC4, KLHL18, KNL1, KNSTRN, KNTC1,
KPNA2, KPNB1, KRABD1, L2HGDH, LANCL2, LASTR, LBR, LIG1, LIMS1, LIN54, LIN9, LINC00327, LINC00471, LINC00517, LINC00654, LINC01023, LINC01085, LINC01410, LINC01572, LINC01775, LINC01776, LINC02535, LIPE, LMNB1, LMNB1-DT,
LMNB2, LMO7, LOC100288637, LOC100996842, LOC105376156, LOC124902718, LOC124903002, LOXL1-AS1, LPAR1, LRR1, LRRCC1, LSM2, LSM3, LSM6, LSM7, LYAR, LYPD6, LZTS1, MACROD2, MACROH2A1, MAD2L1, MAGI1, MAMSTR, MANCR, MAP2,
MAPK9, MAPRE2, MARCHF3, MASTL, MAZ, MBOAT1, MCM10, MCM2, MCM3, MCM4, MCM5, MCM6, MCM7, MCM8, MCPH1-DT, MDC1, MDM4, MEF2C, MELK, MEOX2, MEX3A, MGME1, MICALL1, MIR155HG, MIR301B,
MIR3143, MIR4444-2, MIR4479, MIR924HG, MIS12, MIS18A, MIS18BP1, MKI67, MKX, MMACHC, MMADHC-DT, MMS22L, MND1, MNS1, MOCS1, MPHOSPH9, MPP4, MRE11, MSH2, MSH6, MTBP, MTFP1, MTFR2, MTHFD1, MUC12-AS1,
MXD3, MYB, MYBL1, MYBL2, MYCBP, MYEF2, MYO9A, MZT1, NAA40, NAP1L4, NASP, NAT10, NBPF1, NBPF3, NCALD, NCAM1, NCAPD2, NCAPD3, NCAPG, NCAPG2, NCAPH, NCAPH2, NDC1, NDC80, NDOR1,
NEDD1, NEIL3, NEK1, NEK2, NEMP1, NEMP2, NEMP2-DT, NETO2, NEURL1B, NFIB, NGF-AS1, NIFK-AS1, NLGN4Y, NOL11, NR2C2AP, NRGN, NRIP3, NRM, NSD2, NSL1, NSMCE4A, NSUN6, NTNG1, NUCKS1, NUDCD2,
NUDCD3, NUDT1, NUF2, NUP107, NUP155, NUP205, NUP35, NUP43, NUP54, NUP62, NUP85, NUP88, NUSAP1, OARD1, OAS3, OBI1, ODF2, ODF2L, OIP5, OPHN1, ORC1, ORC6, OSBPL6, OTUD6B, OTULIN,
OXCT1, OXNAD1, OXTR, PABIR2, PABIR3, PAQR4, PARP2, PARPBP, PASK, PBK, PCGF5, PCLAF, PCMT1, PCNA, PCNT, PDE1C, PDE3B, PDE6D, PDSS1, PDXP, PELP1-DT, PER3, PFAS, PFKP, PGBD1,
PHACTR4, PHF14, PHF19, PIGA, PIK3R3, PIMREG, PITPNA-AS1, PITRM1, PKMYT1, PKN3, PLCB4, PLCE1, PLK1, PLK4, PNPLA3, POC1A, POLA1, POLA2, POLD1, POLD3, POLE, POLE2, POLE3, POLI, POLK,
POLN, POLQ, POLR1G, POLR3G, POLR3K, POP5, POP7, POPDC2, PPAT, PPIH, PPIL2, PPP1R35, PPP2R1B, PPWD1, PRADC1, PRC1, PRELID2, PRH1-TAS2R14, PRIM1, PRIM2, PRIMPOL, PRKCA, PROSER3, PRPSAP1, PRR11,
PRR4, PSMC3IP, PSMG3, PSRC1, PTK2, PTPN18, PTPN9, PTPRG, PTPRK, PTTG1, PXMP2, PXMP4, RACGAP1, RAD18, RAD21, RAD51, RAD51AP1, RAD51B, RAD51C, RAD54B, RAD54L, RANBP1, RASGRP3, RBBP7, RBBP8,
RBL1, RBMS2, RECQL4, REXO5, RFC2, RFC3, RFC4, RFC5, RFWD3, RGS20, RHEBL1, RIBC2, RMI1, RMI2, RNASEH1-DT, RNASEH2A, RNASEH2B, RNF157, RNF26, RNF4, RNFT2, ROCK2, RPA1, RPA2, RPA3,
RPGRIP1L, RPIA, RPL39L, RPP30, RPP40, RRAS2, RRM1, RRM2, RRP15, RRP7BP, RSRC1, RSU1, RTKN2, RTN4IP1, RTTN, SAAL1, SAC3D1, SACK1D, SAP30, SAPCD2, SASS6, SAXO6, SCARA3, SCFD2, SCLT1,
SCOC-AS1, SDF2L1, SDHAF3, SDHAP3, SEMA3C, SEPHS1, SEPTIN11, SERGEF, SETMAR, SFMBT1, SFXN2, SFXN5, SGO1, SGO2, SH3BGRL, SHCBP1, SIPA1L2, SIX1, SKA1, SKA2, SKA3, SKP2, SLC19A1, SLC25A35, SLC29A1,
SLC36A4, SLC38A4, SLC39A11, SLC43A3, SLC9A8, SLF1, SLF2, SLIT2, SLX4, SMARCE1P5, SMC1A, SMC2, SMC4, SMC6, SMPD4, SNCAIP, SNHG1, SNHG21, SNRPD1, SNRPD3, SNX25, SOX11, SPA17, SPAG5, SPATA33,
SPATA6, SPATS2, SPC24, SPC25, SPDL1, SPECC1, SPIN4, SPINDOC, SPOCK1, SPRYD4, SPTBN1, SRBD1, SRR, SRRM1, ST6GALNAC3, ST7-AS1, STAG1, STAG3L1, STARD9, STIL, STMN1, STOML1, STXBP6, SUV39H1, SUV39H2,
SUZ12, SVIP, SYNE2, SYT1, SYTL4, TACC3, TAF5, TAGLN3, TAMM41, TAX1BP1, TBC1D31, TBCD, TBX2-AS1, TCF12, TCF19, TCF7L2, TCHP, TCOF1, TDP1, TDRD3, TEDC1, TEDC2, TENM3, TENT5B, TES,
TEX30, THAP10, THOC6, THOP1, TICRR, TIMELESS, TIMM10, TIMM21, TIPIN, TK1, TLNRD1, TM9SF3, TMCC2, TMEM106C, TMEM116, TMEM79, TMEM80, TMEM97, TMPO, TMPO-AS1, TMSB15A, TMSB15B, TMT1A, TNFSF4, TONSL,
TOP2A, TOPBP1, TPRKB, TPX2, TRAF2, TRAF3IP2-AS1, TRAIP, TRAP1, TRHDE, TRIM45, TRIM52-AS1, TRIM59, TRIM59-IFT80, TRIP13, TROAP, TTC8, TTF2, TTI1, TTK, TTLL7, TUBA1B, TUBA1C, TUBB, TUBB2B, TUBB4B,
TUBD1, TUBG1, TYMS, UACA, UAP1, UBE2C, UBE2E2, UBE2S, UBE2T, UBL7-DT, UBR7, UCHL5, UCP2, UHMK1, UMPS, UNG, USP1, USP13, USP16, USP7, UXS1, VAT1L, VCF2, VEPH1, VPS4B,
VRK1, VRK2, VTI1A, WDHD1, WDPCP, WDR62, WDR76, WDR90, WEE1, WRAP53, WWC1, WWTR1, XNDC1N, XRCC1, XRCC2, XRCC3, XRCC4, XTBD1, YTHDF3, ZBED8, ZEB1-AS1, ZFHX3-AS1, ZGRF1, ZIK1, ZNF107,
ZNF215, ZNF232-AS1, ZNF273, ZNF286A, ZNF286B, ZNF300, ZNF334, ZNF367, ZNF443, ZNF473, ZNF492, ZNF519, ZNF521, ZNF528-AS1, ZNF530, ZNF66, ZNF670-ZNF695, ZNF680, ZNF684, ZNF695, ZNF714, ZNF724, ZNF726, ZNF730, ZNF732,
ZNF804A, ZNF85, ZNF93, ZSCAN5A, ZUP1, ZWILCH, ZWINT

Gene set: RP13-463N16.6-ASO_G0242147_07-DEGs
